Organism: Homo sapiens
Source: Harmonizome dataset Tahoe Therapeutics Tahoe 100M Perturbation Atlas
Set type: drug perturbation
Association: gene-drug perturbation associations by differential expression of gene following drug perturbation
Measurement: gene expression by RNA-seq

Increased expression (100):
MTSS1, NRIP1, ST3GAL6, HERC4, BLCAP, MYH9, INTS6, MCL1, KIAA1217, ZMYND8, RAD51B, SLC35F3, LUZP1, CEMIP, BCAR3, HLA-B, LAMC2, FNIP1, PHLDB2, RAI14, N4BP2L2, RABGEF1, VCL, PALM2AKAP2, DOCK5,
NCOR2, AKAP13, CTNND1, OSMR, IGF2, PDLIM5, KIF16B, MEGF6, PRELID2, CLIC4, AGAP1, BMAL2, LOXL2, ANTXR2, SIPA1L3, NCOA3, DHRS3, NLRP1, TNIP1, ADAM19, FOXO1, AMOTL1, SEC31A, PYGL, RIN2,
TMTC2, ATXN1, HMGA2, PDE4D, ABTB2, KCNMA1, CAPRIN2, ITGAV, ARHGAP21, EGFR, KDM4C, EXT1, PTPN1, VMP1, NTSR1, HDAC9, PLEC, SETX, NAV2, TBC1D22A, RASA3, FLNB, TPTEP2-CSNK1E, SOX13, EPB41L1,
SMAD3, YOD1, SYNJ2, COL17A1, EFNA5, HM13, NPC1, SPATS2, HIVEP3, EEF1A1, PLEKHM1, SPINK5, NUMB, TNS3, HIVEP1, PMM2, USP34, ADAM10, CAMK1D, RUNX1, CDK19, EIF4A2, SH3PXD2A, MYO9A, F3

Decreased expression (100):
- GAPDH (glyceraldehyde-3-phosphate dehydrogenase)
- POTEF (POTE ankyrin domain family member F)
- ANXA1 (annexin A1)
- TMSB10 (thymosin beta 10)
- ENO1 (enolase 1)
- KRT17 (keratin 17)
- LOC112694756 (uncharaterized LOC112694756)
- S100A10 (S100 calcium binding protein A10)
- CLU (clusterin)
- IFITM3 (interferon induced transmembrane protein 3)
- RPS6 (ribosomal protein S6)
- CD55 (CD55 molecule (Cromer blood group))
- LMNA (lamin A/C)
- SULF1 (sulfatase 1)
- DSTN (destrin, actin depolymerizing factor)
- ANXA2 (annexin A2)
- CAV1 (caveolin 1)
- TIMP3 (TIMP metallopeptidase inhibitor 3)
- PPDPF (pancreatic progenitor cell differentiation and proliferation factor)
- DPYD (dihydropyrimidine dehydrogenase)
- ERO1A (endoplasmic reticulum oxidoreductase 1 alpha)
- RPS8 (ribosomal protein S8)
- EZR (ezrin)
- RICTOR (RPTOR independent companion of MTOR complex 2)
- RPL8 (ribosomal protein L8)
- LDHA (lactate dehydrogenase A)
- TAGLN2 (transgelin 2)
- NDRG1 (N-myc downstream regulated 1)
- YBX1 (Y-box binding protein 1)
- HSPG2 (heparan sulfate proteoglycan 2)
- MEF2A (myocyte enhancer factor 2A)
- RPS21 (ribosomal protein S21)
- NAMPT (nicotinamide phosphoribosyltransferase)
- ALDH3A1 (aldehyde dehydrogenase 3 family member A1)
- GNAS (GNAS complex locus)
- CD44 (CD44 molecule (IN blood group))
- SAMD9 (sterile alpha motif domain containing 9)
- PKM (pyruvate kinase M1/2)
- RPL11 (ribosomal protein L11)
- EMP1 (epithelial membrane protein 1)
- RPS19 (ribosomal protein S19)
- MYOF (myoferlin)
- MARCKS (myristoylated alanine rich protein kinase C substrate)
- S100A2 (S100 calcium binding protein A2)
- FOXP1 (forkhead box P1)
- MT2A (metallothionein 2A)
- ZC3HAV1 (zinc finger CCCH-type containing, antiviral 1)
- YWHAZ (tyrosine 3-monooxygenase/tryptophan 5-monooxygenase activation protein zeta)
- SH3BGRL3 (SH3 domain binding glutamate rich protein like 3)
- APLP2 (amyloid beta precursor like protein 2)
- HSP90AB1 (heat shock protein 90 alpha family class B member 1)
- PFN1 (profilin 1)
- KRT14 (keratin 14)
- MORF4L2 (mortality factor 4 like 2)
- NUCKS1 (nuclear casein kinase and cyclin dependent kinase substrate 1)
- PGK1 (phosphoglycerate kinase 1)
- RBM39 (RNA binding motif protein 39)
- CNRIP1 (cannabinoid receptor interacting protein 1)
- RPS3 (ribosomal protein S3)
- RPLP2 (ribosomal protein lateral stalk subunit P2)
- PDIA3 (protein disulfide isomerase family A member 3)
- RPL35 (ribosomal protein L35)
- LGR4 (leucine rich repeat containing G protein-coupled receptor 4)
- TOP2A (DNA topoisomerase II alpha)
- RPLP0 (ribosomal protein lateral stalk subunit P0)
- RPL37 (ribosomal protein L37)
- RPL32 (ribosomal protein L32)
- RPL19 (ribosomal protein L19)
- HSP90AA1 (heat shock protein 90 alpha family class A member 1)
- KRT6A (keratin 6A)
- FTL (ferritin light chain)
- RPL5 (ribosomal protein L5)
- DPM1 (dolichyl-phosphate mannosyltransferase subunit 1, catalytic)
- SULF2 (sulfatase 2)
- IFITM1 (interferon induced transmembrane protein 1)
- TXNRD1 (thioredoxin reductase 1)
- PSMA7 (proteasome 20S subunit alpha 7)
- FTH1 (ferritin heavy chain 1)
- RPS2 (ribosomal protein S2)
- S100A9 (S100 calcium binding protein A9)
- PRKDC (protein kinase, DNA-activated, catalytic subunit)
- DDX60L (DExD/H-box 60 like)
- RPS13 (ribosomal protein S13)
- BSG (basigin (Ok blood group))
- RACK1 (receptor for activated C kinase 1)
- RPL23 (ribosomal protein L23)
- RPL28 (ribosomal protein L28)
- MT1X (metallothionein 1X)
- IL1RAPL1 (interleukin 1 receptor accessory protein like 1)
- RPS4X (ribosomal protein S4 X-linked)
- RPS14 (ribosomal protein S14)
- RPL36 (ribosomal protein L36)
- S100A11 (S100 calcium binding protein A11)
- S100A6 (S100 calcium binding protein A6)
- HSPD1 (heat shock protein family D (Hsp60) member 1)
- MYO10 (myosin X)
- GOLGA4 (golgin A4)
- MBNL2 (muscleblind like splicing regulator 2)
- TKT (transketolase)
- NEK7 (NIMA related kinase 7)

Gene set: Atazanavir (sulfate)_Hs 766T
Atazanavir (sulfate) perturbation in Hs 766T cell line (Tahoe Therapeutics)
